Organism: Homo sapiens
Source: Enrichr library LINCS L1000 Chem Pert Consensus Sigs
Set type: genes differentially expressed after treatment with a drug or compound
Resource: https://maayanlab.cloud/sigcom-lincs/#/Download

Up-regulated or higher (248):
ACKR3, ADD2, ADGRA3, ADGRG6, ADIPOQ, AGAP1, AKR7A2, AKR7A3, ALDH1A3, ANKRD10, ANKRD11, AQP1, ASAP3, ASPM, ATP9A, AURKB, AUTS2, AZGP1, B4GALT5, BAZ2B, BCAM, BIN1, BMP2, BRD4, C1QTNF3,
CASP10, CAVIN1, CCDC86, CCN1, CCN2, CCND2, CCR1, CD14, CD34, CD47, CDA, CDC42EP3, CDK1, CDS2, CELF2, CENPF, CEP55, CEP70, CFI, CGA, CHAC1, CLDN15, CLEC2B, CNN3, COL2A1,
COL4A1, COL4A2, COL9A2, COLEC12, COMP, CPD, CPNE1, CSF1, CSNK2A1, CTSK, CTSS, CYBRD1, CYP1A2, CYP4F3, CYTL1, DACH1, DCHS1, DCN, DDX21, DHRS3, DKK3, DLX2, DOCK9, DOK5, DPP4,
DPYSL3, EFNA1, EFNB2, EIF5A, ELK3, ELL2, ELOVL5, EPHB2, EPHX2, EPYC, ERC1, F5, FBN2, FJX1, FNBP1L, FNDC3B, FOSL1, FRMD4B, FSTL1, FXYD5, GAB2, GAS6, GBP1, GLS, GMPR,
GNAS, GNMT, GNPDA1, GOLGA2, GPR161, GSTT1, HERC5, HLA-DQA1, HMGA2, HMOX1, HNRNPH1, HNRNPL, HPSE, HSPA6, IFITM1, IFITM2, IFITM3, IFRD2, IKZF1, IL6R, IRS2, ITGA6, JADE2, JUP, KANK1,
KIF1B, KLF13, KLK10, KLK5, LAPTM4B, LCN2, LEF1, LGR5, LIF, LMNB2, LOX, LRIG1, LRRC15, MAFB, MAN1C1, MAN2A1, MAP7, MBNL2, MCM6, MCM7, MFAP2, MLF1, MTA1, MTHFD1, MTMR11,
MYH10, MYOF, NBL1, NBPF10, NCAPD2, NCOA2, NDFIP1, NF1, NFAT5, NFKBIA, NINJ1, NOTCH1, NR1D2, NR3C1, NR4A2, NSFL1C, NSMF, NUCLEOLIN, NUSAP1, OLFML2B, OPHN1, OPTN, PCK1, PCLAF, PCNA,
PCOLCE, PDP1, PER3, PHACTR2, PLA2G2A, PLAU, PLEC, PLIN1, POGLUT2, POR, PRG2, PSRC1, PTBP1, PTPRD, PXDC1, RAD21, RBP4, RELB, RHOBTB3, RNF144A, RNMT, RPS4Y1, RPS5, RRP12, SCD5,
SCGB1A1, SERPINE2, SFRP4, SH3BP4, SIGLEC1, SLC1A3, SLC39A14, SNAI2, SNRPB, SOD2, SOX9, SPATS2L, SPINK4, SPON1, SPP1, SPRY2, ST6GALNAC5, STAT3, STX3, TAL1, TFPI2, TGFB1I1, TGFBI, TGFBR2, TGFBR3,
TLE4, TNFAIP2, TNFRSF10B, TNFRSF1A, TNFSF10, TOP2A, TRIM28, TSPAN4, TULP4, TYMS, VSIG4, VTCN1, WLS, WT1, WWTR1, YES1, YTHDC1, ZEB1, ZHX2, ZNF160, ZNF264, ZNF586, ZSCAN18

Down-regulated or lower (241):
A2M, ABCA5, ABCC3, ABHD6, ACTA2, ADAM19, ADGRG2, ADIRF, ADO, AGA, AKR1B10, ALCAM, ARL4A, ARMCX6, ARNT2, ATP10D, BAG2, BAX, BEX1, BIRC3, BLNK, BST2, BTG1, BTG2, C4BPA,
C7, CA12, CA2, CADPS2, CAPN6, CASP7, CCK, CCL19, CCL5, CD27, CD40, CD52, CDH1, CDKN1A, CFD, CHFR, CHGB, CHRDL1, CIB1, CLDN10, CLEC11A, CLIC2, COG7, COX7A1, CPA3,
CRIP1, CST1, CST7, CSTA, CTSE, CTSH, CTSW, CXCL13, CYB5A, CYP1B1, DCPH1, DEFB1, DHRS2, DHRS7, DMAC2L, DMXL2, DNASE1L3, DYNLT3, EEF1A2, EMP2, ENPP2, ENTPD3, ETNK1, FGA, FGB,
FGG, FXYD3, G6PD, GJA1, HMGN3, HOMER1, HOPX, HPGD, HSPA8, HSPB8, HTATIP2, IDI1, IFI27, IGFBP2, IL1R2, ISG20, ITGAE, ITPR1, JCHAIN, KMO, KRT13, KRT14, KRT19, KYNU, LAMP3,
LAMP5, LCK, LCP1, LDB2, LGALS3, LPXN, LTF, LY6D, LY75, LY96, MAGED1, MAGED2, MAL, MAOA, MAOB, MAP2K6, MGP, MMP7, MREG, MRPS11, MS4A1, MUC5B, MYBPC1, MYOT, NDN,
NEFH, NEFM, NELL2, NKG7, NME3, NPTX2, NPTXR, NPY1R, NRN1, OFD1, OLFM1, OPN3, ORM1, PALLD, PAN2, PAPSS2, PAX5, PEG3, PELO, PHLDA1, PID1, PIP5K1B, PIR, PKIG, PKP1,
PLA1A, PLCB1, PLEK, PLGRKT, PPM1H, PPP1R16B, PPP1R3C, PRKCB, PRKCQ, PRR13, PRSS12, PTEN, PTGDS, RAB11FIP1, RAB33A, RAB9A, RADX, RAMP1, RAP2A, RAPGEF5, RARRES2, RBM34, RBP1, RCN1, RGS13,
RGS2, RGS4, RHCG, RHOB, RMDN1, S100A14, S100A7, S100A8, S100A9, S100P, SAP30, SEL1L3, SELENOW, SERPINA1, SERPINA3, SERPINB1, SERPINB9, SERPINI1, SEZ6L2, SH3BGR, SH3BGRL, SLC15A2, SLC17A7, SLC1A1, SLC24A3,
SLC6A8, SLCO2A1, SNAP25, SPINK1, SPINK2, SPRR1B, SPRR3, SQOR, STAR, STK17A, STMN2, STN1, STXBP6, SULT1C2, SWAP70, SYT1, TACSTD2, TARP, TESC, TFRC, THBD, TIGAR, TMED3, TNS1, TPBG,
TPM2, TPST2, TRAPPC3, TRPV2, TSPAN13, TSPAN8, TSPYL5, TTN, TUBA1A, TUBB6, UCHL1, VSNL1, WASF1, WNT5A, ZNF185, ZNF32

Set: MI-1
